CPC003 HCC515 24H-bufalin-10.0
Homo sapiens, Enrichr library LINCS L1000 Chem Pert

Set type: genes differentially expressed after treatment with a drug or compound
Resource: https://clue.io/

Up-regulated or higher (155):
A4GALT, AASS, ADARB1, ADRA1A, AK2, AKAP8L, AMDHD2, ANGPTL2, ANXA4, AP2S1, APMAP, ARHGAP28, ATP6V0A1, BAP1, BBS4, BCL7C, BMP15, BTD, C11orf71, CACNA1D, CALM3, CAPN10, CCDC59, CCDC6, CCL17,
CCL25, CCND2, CD44, CDC14B, CEP104, CILP, CLTB, COX7C, CPA2, CSF3R, CTBP1, CYP2C9, CYP39A1, DCN, DICER1, DNAJC16, DSN1, DTNA, DYSF, ECH1, ECPAS, EDA, EEF1E1, EGF, EI24,
ELF5, ENPP1, FAM13B, FAM174C, FGA, FGF6, FOXC2, FOXF1, FRY, GARRE1, GPC1, GPR107, GUCY1B1, GZMA, H2BC4, HAVCR1, HCFC2, HIGD2A, HLA-DRA, HNF4G, HSP90B1, HSPB1, HTATSF1, ICAM2, IGHM,
IL16, INKA2, IPO13, ITIH4, IVNS1ABP, KDM5B, KIAA0319L, KIF18B, KLHDC8A, KLHL26, LMCD1, LMO4, LSM14A, LY75, MAMLD1, MAP2K2, MAP2K5, MAP4, MARS1, MATR3, MPIG6B, MSX1, MTCL2, MYCBP, NARS2,
NASP, NCR3, NPAS2, NPHS1, NPM1, NR4A2, NSMAF, ODR4, OSGIN1, PAIP1, PBX1, PCSK2, PGM5, PHGDH, PLPBP, PMEPA1, PNP, PPP1CC, PPP1R17, PRCP, PRPF18, PSMA2, PTMA, PTPRF, PTPRJ,
QPCTL, RAB11A, RAD50, RBMS1, REG1CP, RER1, RPAIN, RPL18, RPL23AP32, RPL28, RPL29, SASH3, SCAMP1, SEC13, SERPINA6, SLC35A1, SOWAHC, ST6GAL1, SUB1, TAF1A, TAF6, TGFB2, TMEM106C, TMEM230, TRAM2,
TXN2, UBE2C, UTP14A, VWA7, ZNF512B

Down-regulated or lower (155):
GNG11, PGGHG, CPSF1, GDPD5, JMJD6, DSP, BMAL1, ALDH9A1, SKIC2, EML3, CCL5, DCK, KIF14, DYNC2LI1, EFNA4, EVA1B, BNC2, DEGS1, ACKR1, BACE2, STAT5B, RPL39L, ALDH6A1, GABBR2, CRYBB1,
CRB1, CEACAM5, EP300, ATRN, HSD17B12, DMAC2, AKAP10, CPNE6, CDC45, STX4, PUM2, B3GALT1, TMEM109, EGFR, ADAM23, GRIN1, CLEC1B, CANT1, SPAG7, ELF4, FAM53B, ANKRD12, BLOC1S1, KDSR, ATF6,
HESX1, TRPV6, CYLD, CASP7, PDE4DIP, ALDOA, ARL3, ATP6V1D, CD84, AJAP1, CARMIL1, YKT6, FIS1, CLDN18, DVL2, ACSBG1, FH, FBXO11, APOC4, STXBP2, CD81, CSNK2A1, GNA12, CACNB1, CCDC85B,
CD4, AMACR, FMO2, CYB5B, CEP97, IGF2R, BRCA2, NGRN, ALDH3B1, DIO3, ELK4, PLS1, BNIP3L, CLINT1, RETREG2, CLEC5A, HAND2, COPB2, ARHGAP15, TSPAN4, COX8A, EPHB1, ADAM3A, ALX3, CNOT4,
UTP25, CLN3, PHKB, CHD3, CYP2C9, RXYLT1, DHRS2, DHX9, APOA1, ASMT, CDK1, CCT8L2, UBE3B, AKR1C1, ADCK2, RFX5, ETHE1, ASGR2, BLNK, ATP7A, MISP, BHLHE40, HDAC6, HBQ1, RAI14,
ADO, EVX1, CA4, ABHD6, DUSP10, RAB31, ABCA2, NPEPL1, FHL1, GABPB1-IT1, CCZ1, LRRC41, PCM1, AGK, CASP10, CLXN, CASKIN2, ARHGAP35, KIT, CEBPA, CUL3, CALM3, HDLBP, CTAG2, HLA-DRB6,
ADAMTS2, HMGCS1, ADAM28, ADH5, CENPM
